# Utilized Influenza-Specific Monoclonal Antibody GSE115203 1

Organism: Homo sapiens
Source: Enrichr library RNAseq Automatic GEO Signatures Human
Set type: genes differentially expressed between conditions of a GEO RNA-seq study

Up-regulated or higher (250):
ABAT, ABHD17B, ABHD2, ABI3, ACAA2, ACOT4, ACTN4, ADGRG5, AGTPBP1, AKAP5, AKNA, AKR1C3, AMOTL1, AP4B1, APMAP, APOBEC3C, APOBEC3H, ARHGEF12, ARK2C, ATP11B, B3GAT1, B3GLCT, B3GNT7, B4GALT6, BBS4,
BCL7C, BIN2, BMAL1, BOD1L1, BRD10, BRD7, C1orf174, C4orf50, CAMK1D, CBLB, CCDC102A, CCDC69, CCDC88B, CCDC92, CCL5, CCNJL, CD244, CD247, CDC42SE1, CDH24, CERS4, CH17-472G23.2, CLASP1, CLEC2B, CLIC3,
COPZ2, CPLANE1, CRACR2A, CREB3L2, CRELD1, CST7, CTBP2, CTSW, CX3CR1, DHRS7, DLG3, DNAH10, DPP9, DTHD1, EML2, EOMES, EPG5, FAM231D, FANCI, FECH, FYN, G6PD, GFI1, GFOD1, GK5,
GNG2, GNLY, GNPTAB, GOLGA7, GOLGA8J, GOLGA8N, GREB1, GSE1, GYG1, GZMA, GZMH, HDDC2, HECTD4, HELZ, HENMT1, HIPK1, HIPK2, HMGN3, HOPX, HOXA10, HOXB4, ID2, IGFBP7, IL12RB1, IL18RAP,
IL2RB, INCENP, INPP5D, ITCH, ITGAL, JAKMIP1, JAZF1, KANSL3, KCTD11, KDM5B, KIAA1671, KIF21A, KIR2DL1, KIR3DL2, KIR3DX1, KLRC2, KLRC3, KLRD1, KLRF1, KMT2E, LASP1, LIM2, LUZP1, LYST, MAP4K5,
MCTP2, MEX3C, MNAT1, MPPE1, MPST, MRPL10, MTMR2, NAALADL1, NABP2, NCALD, NCAM1, NCBP3, NCOA1, NCOR1, NCR1, NEDD9, NF2, NHERF1, NKG7, NLRP7, NLRX1, NTNG2, OGA, OSBPL5, P3H4,
PCNX4, PDS5B, PHLDB2, PHTF1, PIAS3, PIK3CG, PIP4K2A, PLAAT3, PLCXD2, PON2, PPP1R16B, PPP1R26, PRKCH, PRKCQ, PRR5L, PSD4, PTPN22, PTPN4, PTPN7, PTPRA, PYHIN1, QTMAN, RAB27A, RAB27B, RALBP1,
RASAL3, RHOBTB2, RINL, RNF115, RNF146, RNF43, RP11-1280N14.3, RP11-705C15.2, RP4-742C19.12, RTKN, S100PBP, S1PR5, SACM1L, SAMD3, SAR1A, SASH3, SEPTIN7, SH2D1B, SH2D2A, SLA2, SLC15A4, SLC25A20, SLC2A10, SLC44A2, SLCO4C1,
SLFN13, SPIN4, SPON2, SSBP3, ST3GAL4, STARD3NL, STARD9, STAT4, STAU2, STK26, STK39, SYT11, SYTL3, TBC1D24, TBC1D25, TBCEL, TERF1, TERF2IP, TGFBR1, TIGIT, TM6SF1, TM7SF3, TOX, TRAPPC10, TRDC,
TRGC1, TRGC2, TRGV7, TTC38, TXK, USP28, USP49, VANGL1, VLDLR, WDR45, WDR7, YES1, ZBTB16, ZBTB37, ZDHHC14, ZNF197, ZNF28, ZNF322, ZNF468, ZNF528, ZNF585B, ZNF600, ZNF621, ZSCAN29, ZZEF1

Down-regulated or lower (250):
UGCG, BLK, HLA-DOA, WDFY4, ZSWIM1, CNKSR2, IGLV2-11, IGLV3-25, SAV1, TRAV13-2, SVIL, MEF2C, AFF3, SPIB, DGAT2, NBEA, GRK3, TNFRSF13C, GP5, RGS10, LRP6, IGLV3-21, JADE3, PAX5, BMP2K,
TRBV6-6, NPM1, TRBV9, PHACTR1, SCML1, PROSER2, CD22, UBE2E2, CDCA7L, TNFAIP2, IMPDH2, CTSB, BEND4, DIRAS1, F5, HLA-DRB1, LEF1, CD79A, EDAR, ARMH1, PELI1, CD27, PRKAR1B, TRAV27, ANKRD33B,
FAAH2, CCR6, TNFRSF10B, KDF1, CD28, FCRL5, TNFRSF10A, EBF1, IGKV1D-33, TRBV6-2, CMTM7, FSCN1, TRIP6, TRBV2, REG4, TRAV8-2, CCR4, VIPR1, TRAV26-1, PASK, TRBV20-1, PRDX1, RETREG1, TRBV11-1, OSBPL10,
BTK, NPR1, VIM, TRAV12-3, IGLV1-40, FCRL1, SLC19A1, TRIB1, IGHV3-7, IGHD, TRAV8-4, CD19, WNT10A, AXIN2, SNX8, ALS2CL, CCNE1, CCR7, AHCY, RCAN3, TRBV5-1, NAPSB, IGHM, FABP5, IGHV2-5,
ARHGAP22, CTSZ, SYPL1, PLEKHA7, ACVR1, CD200, BANK1, TRAV22, MICAL1, HLA-DQA1, PKIG, MYO1C, IL6R, RNF144B, LDHB, SOCS3, TRMT5, MAL, TRAV6, GABBR1, BTLA, TCL1A, CD248, MPEG1, KDSR,
TRBV3-1, SGPP2, RHPN1, FOXP3, LARGE2, DSE, HVCN1, IL31RA, HLA-DQB1, ARMCX1, TRABD2A, TMEM154, ZNF581, APP, PLXNA1, IGKV4-1, PLK3, CMTM8, IGHV3-30, HLA-DRB3, TRAV16, RGMB, TRAV21, TRAV35, IGLV3-1,
HLA-DRA, IGLC3, SORD, DGKA, RUBCNL, TRAV17, SLC9A7, NLN, ID3, TRBV12-4, SOD2, IGHV5-51, TRAV23DV6, NCK2, LYPD3, IGKV2-24, IGHV3-15, HPCAL4, PDE4B, GNG7, LIMS2, LTB, TRAV12-1, LY96, GRAP,
IGHV3-23, CAPG, TOP1MT, IGLC2, MARCKS, ZC2HC1A, GPR183, PIP5K1B, TRBV12-3, BAG3, NIBAN3, COTL1, SERINC5, SWAP70, TRAV8-6, POU2AF1, MEOX1, IGHV3-74, BHLHE41, CAMK4, TRBV29-1, NFE2, TRAV4, INF2, SGTB,
KLK1, PIM3, IGHV4-39, CLN5, CR2, RP11-330H6.5, CCR12P, SPINT2, ICOSLG, SPEG, ESD, GAL3ST4, ALCAM, TRBV10-2, IGKC, ARHGAP24, BLNK, CMSS1, IGHG1, TBC1D27P, TRAV13-1, CBFA2T3, IFNGR2, BCL7A, RP5-1187M17.10,
FCRLA, CXCR5, SNN, COBLL1, HDAC9, NEURL1, RAI2, NOG, CNN3, CLEC17A, IGHV3-33, CDC42BPB, TRAV9-2, ACTN1, IGHGP, DMD, TRBV10-1, TCEA3, TNFRSF10D, TRAV12-2, MS4A1, ZC3H12C, TRAV10, MYB, NETO2

Study: GSE115203
